nifenazone-6016
Homo sapiens, Harmonizome dataset CMAP Signatures of Differentially Expressed Genes for Small Molecules

Set type: small molecule perturbation
Association: gene-small molecule associations by differential expression of gene following small molecule perturbation
Measurement: gene expression by microarray

Increased expression (98):
AGFG1, ANKRD12, ANXA2P3, AOX1, ARID4B, AURKA, BAZ2A, BCL11A, BIRC7, C11orf16, CACNB1, CACNB2, CACNG1, CADM3, CBLIF, CCL21, CEACAM5, CNOT9, CSE1L, DICER1, DNAJB12, DOK4, DSTYK, EEF1D, EPHX2,
EXPH5, F2R, FBXL7, GAB1, GNG7, GPATCH4, GPR15, GUK1, H1-5, HLA-DMB, HOXA10, HSP90B1, IFI35, IL4R, ING2, ING4, ITM2C, ITPR1, KCNH2, KCNS1, LAT2, LRRFIP1, MAP3K13, MARK4, MLLT10,
MRPL41, MRPS18C, MXD4, NCKIPSD, NF1, NFKBIL1, NGLY1, NNAT, ONECUT1, PARD3, PAWR, PAX2, PCDH17, PDK4, PDZD2, PHEX, PMCHL1, PTBP3, PTCRA, RAB3B, RAD54L2, RFPL1S, RGS14, RGS4, RHEB,
RPAIN, RPL35A, RPLP2, S100A8, SATB2, SHOX2, SIGLEC6, SLC12A4, SLC17A2, SLC43A1, SLC44A1, STC1, TGFB2, TMPRSS2, TRIM21, TUBA3C, TXN, UBE2I, UBXN1, UTP18, VDAC3, VPS13B, ZNF224

Decreased expression (99):
- PIK3R2 (phosphoinositide-3-kinase regulatory subunit 2)
- SLC16A10 (solute carrier family 16 member 10)
- CRABP1 (cellular retinoic acid binding protein 1)
- ZFHX3 (zinc finger homeobox 3)
- CPPED1 (calcineurin like phosphoesterase domain containing 1)
- LY6E (lymphocyte antigen 6 family member E)
- PKM (pyruvate kinase M1/2)
- KIZ (kizuna centrosomal protein)
- NRSN2 (neurensin 2)
- AKT2 (AKT serine/threonine kinase 2)
- CAPG (capping actin protein, gelsolin like)
- MVP (major vault protein)
- CA11 (carbonic anhydrase 11 (inactive))
- PITPNM1 (phosphatidylinositol transfer protein membrane associated 1)
- DGAT1 (diacylglycerol O-acyltransferase 1)
- GBF1 (golgi brefeldin A resistant guanine nucleotide exchange factor 1)
- ZNF219 (zinc finger protein 219)
- IL1RAPL2 (interleukin 1 receptor accessory protein like 2)
- SCAMP4 (secretory carrier membrane protein 4)
- ATP8B2 (ATPase phospholipid transporting 8B2)
- NUS1P3 (NUS1 pseudogene 3)
- KANSL1L (KAT8 regulatory NSL complex subunit 1 like)
- CAPN15 (calpain 15)
- CCT6B (chaperonin containing TCP1 subunit 6B)
- GIT1 (GIT ArfGAP 1)
- AMH (anti-Mullerian hormone)
- HPN (hepsin)
- B9D2 (B9 domain containing 2)
- FLT4 (fms related receptor tyrosine kinase 4)
- ZDHHC18 (zDHHC palmitoyltransferase 18)
- IRF9 (interferon regulatory factor 9)
- CDON (cell adhesion associated, oncogene regulated)
- MID1IP1 (MID1 interacting protein 1)
- FAM110B (family with sequence similarity 110 member B)
- ZNF365 (zinc finger protein 365)
- HOXA4 (homeobox A4)
- ASH1L (ASH1 like histone lysine methyltransferase)
- SLC4A8 (solute carrier family 4 member 8)
- FLCN (folliculin)
- JUNB (JunB proto-oncogene, AP-1 transcription factor subunit)
- DRD1 (dopamine receptor D1)
- FAM30A (family with sequence similarity 30 member A)
- MAST3 (microtubule associated serine/threonine kinase 3)
- CHST8 (carbohydrate sulfotransferase 8)
- CIC (capicua transcriptional repressor)
- TMEM212 (transmembrane protein 212)
- LRRC61 (leucine rich repeat containing 61)
- PDE12 (phosphodiesterase 12)
- CCNO (cyclin O)
- DNAJC28 (DnaJ heat shock protein family (Hsp40) member C28)
- ARHGDIB (Rho GDP dissociation inhibitor beta)
- H2AC14 (H2A clustered histone 14)
- AMT (aminomethyltransferase)
- PRKAR1B (protein kinase cAMP-dependent type I regulatory subunit beta)
- GPR27 (G protein-coupled receptor 27)
- LRRC8E (leucine rich repeat containing 8 VRAC subunit E)
- GABRA2 (gamma-aminobutyric acid type A receptor subunit alpha2)
- NPIPB15 (nuclear pore complex interacting protein family member B15)
- HOXC10 (homeobox C10)
- RPAP1 (RNA polymerase II associated protein 1)
- NR1H2 (nuclear receptor subfamily 1 group H member 2)
- LUZP1 (leucine zipper protein 1)
- THOP1 (thimet oligopeptidase 1)
- ACSL4 (acyl-CoA synthetase long chain family member 4)
- ITPKB (inositol-trisphosphate 3-kinase B)
- SLC66A2 (solute carrier family 66 member 2)
- TMEM183A (transmembrane protein 183A)
- FGL1 (fibrinogen like 1)
- CENPT (centromere protein T)
- ALPK1 (alpha kinase 1)
- SLC67A1-AS (SLC67A1 antisense RNA)
- ATG16L1 (autophagy related 16 like 1)
- IFI6 (interferon alpha inducible protein 6)
- H2AC13 (H2A clustered histone 13)
- NALF2 (NALCN channel auxiliary factor 2)
- PTPN14 (protein tyrosine phosphatase non-receptor type 14)
- TLN1 (talin 1)
- PPP1R3C (protein phosphatase 1 regulatory subunit 3C)
- IFT81 (intraflagellar transport 81)
- CLSPN (claspin)
- STAG3L1 (STAG3 cohesin complex component like 1 (pseudogene))
- PLA2G3 (phospholipase A2 group III)
- DNM1 (dynamin 1)
- ZNF623 (zinc finger protein 623)
- HLA-DMA (major histocompatibility complex, class II, DM alpha)
- CDC42BPB (CDC42 binding protein kinase beta)
- LRFN3 (leucine rich repeat and fibronectin type III domain containing 3)
- SYMPK (symplekin scaffold protein)
- TBC1D17 (TBC1 domain family member 17)
- HOXD11 (homeobox D11)
- TWF2 (twinfilin actin binding protein 2)
- SPINK5 (serine peptidase inhibitor Kazal type 5)
- ST3GAL1 (ST3 beta-galactoside alpha-2,3-sialyltransferase 1)
- CASP3 (caspase 3)
- SH2B3 (SH2B adaptor protein 3)
- PPIP5K1 (diphosphoinositol pentakisphosphate kinase 1)
- CBX4 (chromobox 4)
- SND1-IT1 (SND1 intronic transcript 1)
- TUBA4A (tubulin alpha 4a)
